Organism: Mus musculus
Source: Enrichr library RummaGEO DrugPerturbations 2025
Set type: genes differentially expressed after treatment with a drug or compound
Resource: https://rummageo.com/

Up-regulated or higher (182):
Adamts1, Adamts8, Arf4, Arih2, Arl4c, Arl4d, Arl5b, Ascl1, Atf3, Atf4, B3galt2, B4galt1, Bmp2, Btg1, Btg2, Cbx4, Cbx8, Ccdc174, Ccn1, Ccnl1, Ccno, Cdkn1b, Cebpb, Chka, Cited2,
Crh, Cry2, Csrnp1, Cwc25, Ddx3x, Ddx5, Dipk2a, Dnajb1, Dnajb4, Dusp1, Dusp6, Egr1, Egr2, Egr3, Egr4, Eif5a, Emd, Errfi1, Esyt1, Erf, Fbxo33, Fgf5, Fjx1, Flrt3, Fos,
Fosb, Fosl1, Foxg1, Gadd45b, Gadd45g, Rgs16, Gjb1, Gla, Gm21992, Gmppb, Gpr19, H3-3B, Hey2, Hic1, Hmgcr, Hnrnpa2b1, Homer1, Hspa14, Ier2, Ier5, Ifrd1, Impdh2, Ina, Insig1, Iqcn,
Irf2bp2, Irf2bpl, Irs2, Isca1, Jun, Junb, Jund, Kcnj2, Kdm6b, Kif1b, Klf16, Klf4, Klf5, Klf6, Leng8, Lhx5, Lmbr1l, Lrrc4, Lrrtm1, Lurap1l, Lysmd3, Maff, Mafk, Magel2, Mcl1,
Mex3b, Mideas, Midn, Mknk2, Mn1, Msantd7, Nap1l5, Nedd9, Nefl, Nfkbid, Noct, Arc, Nop53, Npas4, Nptx1, Nr4a1, Nr4a2, Omg, Otud1, Ovca2, Pcdh8, Peg10, Per1, Phlda1, Pim3,
Plk2, Pnn, Pnrc1, Ppp1r10, Ppp1r15a, Ppp1r15b, Ppp2ca, Ptbp1, Ptgs2, Ptma, Rasgef1b, Rasl11a, Rassf1, Rbm14, Rbm3, Rgs4, Rnd3, Rps27a, Sap18, Sertad2, Sertad3, Sgk1, Shisa2, Siah2, Sik1,
Slc16a1, Slc20a1, Slc38a6, Slc6a19, Snu13, Sod1, Sox4, Spry2, Sptbn2, Spty2d1, Srf, Srsf5, Stil, Taf13, Taf7, Tinf2, Tiparp, Tmem198, Tob1, Topors, Trib1, Trim71, Tsc22d2, Txndc11, Ubn1,
Unc45a, Vps37b, Zbtb1, Zbtb10, Zfand5, Zfp281, ZNF184

Down-regulated or lower (55):
Dyrk3, Exo5, Esrp1, Lig4, Zfp319, Zbtb39, Grm7, Champ1, Zbed4, Prkaa1, Sprtn, ZNF582, Wapl, Kcnk10, Zfp329, Ccdc71, Mex3c, Rbm5, Zfp786, Gtf3c4, Zbtb43, Zbtb3, Tram1l1, Map10, Asxl1,
Trim13, Yod1, Insm1, Zswim6, Nhlrc1, Phf3, Fbxl14, Pkp1, Ddx28, ZNF791, Slc30a1, Sp3, Sirt1, Mars2, Zbtb26, Zfp12, Zkscan4, Pard6b, Zfp128, Kbtbd8, ZNF646, Rbak, Zkscan8, Cbll1, Gm527,
ZNF606, Dbr1, Zscan2, Resf1, Klf10

Gene set: GSE175920 0 V 3 NMDA MOUSE
Study: GSE175920
